Clotrimazole
Homo sapiens, Enrichr library LINCS L1000 Chem Pert Consensus Sigs

Set type: genes differentially expressed after treatment with a drug or compound
Resource: https://maayanlab.cloud/sigcom-lincs/#/Download

Up-regulated or higher (239):
ACTN4, NT5E, GPI, GSE1, SYNJ2, THBS2, TBCB, SPINK1, RSAD2, MX1, ZMIZ1, SLC39A14, UBA2, TRIO, IFI6, ANKRD11, ABCC4, MYC, SLC3A2, CASP10, SHMT2, SENP6, NSD2, BCAM, OAS1,
MAGED1, CCL20, LRRC8D, LIF, PTP4A3, PXN, POLR3G, SOWAHC, PFN2, CBS, GRIA2, PSAT1, PLBD1, KCTD14, TRAF5, FNDC3B, FSTL1, DCT, TNFAIP6, ITGA4, PMEL, SPRY4, NISCH, NID2, LY6E,
AGR2, PLEC, G0S2, IFI44L, SEC31A, PUF60, GRB10, ASNS, MPRIP, LTBP4, DNAJA3, RGS16, AVL9, ITGB1, RUFY3, LGALS3BP, GLS, POSTN, ZNF146, EPS8, PRPF3, INHBE, MTHFD2, NEFM, ARMCX5,
PRMT3, ARHGEF2, ST18, THOC2, MAOA, STEAP3, PDGFC, IRS1, ACSL5, TXNDC9, SQLE, AIMP2, DUSP5, CHD9, RET, DYNC1H1, ISG15, CEP170, ANKRD27, IL13RA2, TNS1, IGLL1, NUCLEOLIN, ODC1, SUPV3L1,
DDIT4, NID1, HSD17B12, ELN, KRT1, IL6R, TRIB3, GRAMD4, RPS4Y1, FAM193A, EIF3B, UGT2B17, EIF1AY, COL6A1, SLC20A1, NMNAT2, PDE8A, SLC7A1, SOCS1, COL3A1, CHGB, CEACAM5, SIRT1, NCOR2, GGCT,
PLAC8, COL14A1, NPY1R, PLAT, ATIC, A2M, TRPV2, LRRC17, WDR12, BST2, XBP1, GAPDH, TFF3, DDR2, SEMA4C, PFKP, IRF7, PON3, KDM5D, NPDC1, BEX1, SSBP2, DLC1, CHAC1, MYH10,
CEACAM6, BCAP31, BNC2, ACSM3, PHGDH, CREB1, HK2, STIP1, CXCL2, RBM26, EXT1, ZBTB20, RBCK1, CTH, PYCR1, NOTCH2NLA, GFPT1, MACF1, FLG, SH2B3, GSPT2, ASS1, ITPR3, HEATR1, FABP1,
CHD1L, CRISPLD2, MZB1, TSPAN8, SFRP4, DCLK1, VEGFA, RCOR1, NSMAF, COL16A1, XAF1, NARS2, THNSL2, CXCL14, MX2, IGHMBP2, AEBP1, PMM2, OGT, RHOBTB3, NFIC, DUSP7, SPON2, LAMB3, ZNF638,
TXNRD1, PCK2, IFIT3, SSH1, CKAP4, PLEKHA5, UGDH, ZSCAN18, IGFBP5, PRUNE2, BGN, COL6A2, IFIT1, ITM2A, SMYD3, MICAL2, POLG2, VCL, BCHE, CALCA, SH3BGRL, LAMC1, SCG5, LMO3, ITGA3,
CDC20, TRMT11, RRBP1, FADS2, ABCB6, GOLM1, PDGFRB, PCSK5, CALCB, SPG11, SMCHD1, CXCL3, JCHAIN, MBP

Down-regulated or lower (242):
ABCG2, ABHD4, ACTA2, ADA, ADIRF, ADRB2, ALDH1A1, ALDH1A3, ANAPC15, ANXA1, ANXA3, AP1S1, ARF5, ARHGAP29, ARHGEF3, ARPP19, B4GALT4, BACE2, BAMBI, BHLHE41, BIRC5, BLNK, BPGM, BTG1, CALCRL,
CALD1, CAMK2N1, CAP2, CARMIL1, CAV2, CD2, CD27, CD59, CDC42, CDKN1A, CFD, CHPT1, CHST15, CITED2, CLDN10, CLDN8, CLU, CMC2, CNN2, COBL, COG7, COLEC12, COX4I1, CPS1, CRIPT,
CRYAB, CSGALNACT1, CSRP2, CST3, CSTA, CXADR, CXCL12, CYP1A1, CYP1B1, CYP4B1, DAB2, DAXX, DAZAP2, DCTN3, DCUN1D4, DDA1, DEFB1, DGKA, DHRS2, DHRS3, DKK1, DNAJB4, DOCK4, DRC9, DYNLRB1,
E2F2, EFEMP1, EIF2S3, ELK4, EMP2, EMX2, EPAS1, EPCAM, EYA2, F3, FAM107A, FGF13, FGFR3, FKBP5, FOXC1, FUCA1, GABRB1, GABRP, GAS1, GASK1B, GBP2, GDE1, GJA1, GLUL, GNPTAB,
GNS, GPR37, GPRC5B, GRAMD1C, GRB7, GZMB, GZMK, HACD3, HIGD2A, HLA-DOB, HNMT, HOXC6, HSPB1, ID4, IDH2, IFT52, IKZF1, IL15, IL6ST, IQCK, IRF6, KCNJ2, KCTD12, KDELR3, KIF5C,
KRT13, KRT23, KRT5, KRT7, KRT81, LEPR, LITAF, LSM3, LTB, LYZ, MAFB, MAL, MAMLD1, MARCKS, MEIS1, MEIS2, METRN, MID1, MLF1, MMD, MMP12, MOCS2, MRPS16, MSMB, NDRG2,
NDUFB7, NEBL, NEU1, NQO1, NUDT9, OPHN1, PALMD, PDCD4, PDE2A, PDE4B, PDE8B, PEG10, PEG3, PERP, PITX1, PLSCR3, POLR2J, PPP1R16B, PPP1R3C, PRF1, PRKAR2B, PSAP, QKI, RAB11FIP1, RAB5C,
RARRES1, RCAN1, RELN, RGCC, ROBO1, S100A10, S100A2, S100A8, S100A9, S100P, SAMD4A, SAT1, SCARA3, SCD5, SDC2, SELENOP, SERPINA5, SERPINB5, SGCE, SHTN1, SLC1A1, SLC1A3, SLC2A5, SLC31A2, SLPI,
SORBS1, SOSTDC1, SPP1, SPRR3, STIMATE, STK17A, STOM, SUPT4H1, SYNM, TACSTD2, TAGLN2, TARP, TCIM, TCN1, TCTN2, TESC, TF, TFAP2C, TGFBR2, TINAGL1, TLR4, TMEM14A, TMEM47, TMPRSS3, TMT1A,
TNFSF10, TNNT1, TPD52L1, TPM2, TRIM29, TRPS1, TSPAN31, TXNIP, UBE2H, UBL5, UPK1B, USP46, VAMP8, VAV3, VTCN1, WIF1, YPEL5
